Organism: Homo sapiens
Source: Enrichr library LINCS L1000 Chem Pert
Set type: genes differentially expressed after treatment with a drug or compound
Resource: https://clue.io/

Up-regulated or higher (75):
ADH5, ALDH6A1, ANKRA2, ANP32A, ARFGAP1, ASCL1, ATG9A, ATRX, AURKA, AVP, BCKDK, BCL10, BCR, BRWD1, C11orf71, CALY, CASKIN2, CAST, CBFA2T2, CCDC59, CCL18, CCND3, CDH3, CEP76, CEP97,
COCH, COIL, COPS7B, COPS8, CUL4B, CUL5, DUSP3, DUSP6, DYNC1LI2, EFNB2, EIF3M, ELOC, EMG1, EPHX2, ERVMER34-1, FAM53C, GCLC, GOLGB1, GORASP2, HMGA2, HNRNPA3, INF2, ITGA4, ITGB6, JPT2,
KATNA1, KCNMA1, LRP8, MFSD1, MLEC, NEU2, NR2E3, NRP1, OSM, PDE4DIP, POU3F2, PRCP, PRSS23, PSG1, PVALB, PVR, SYNRG, TLR4, TNK2, VWA7, ZNF132, ZNF329, ZNF862, ZWINT, ZXDB

Down-regulated or lower (90):
ABCC8, ADGRB1, ALDH9A1, ALDOA, ALPK3, AMBN, AMPD2, ANO10, APIP, APP, ASAH1, ATF4, ATP5ME, ATP5PB, ATP6V0E1, ATXN2L, BAHD1, BMP7, BRAP, C6orf62, CAPNS1, CCNI, CD55, CDC20, CDC42,
CDKN1B, CLDN14, CLEC1B, CLPTM1, CLTC, CNOT3, CNOT8, COASY, COG7, COPZ2, CST6, CTTN, CXCR1, DNAI1, DROSHA, EDAR, EFCAB11, EGR4, EIF1AX, EIF4EBP2, EMP1, EPAS1, ETFB, FPR3, GAR1,
GLP2R, GRN, GYPA, HELZ, HEMK1, HSPH1, IGHM, IL17RC, IL1B, ITIH4, MAGEC3, MELK, NET1, NFKBIE, NQO2, NRAS, NSD2, PCM1, PDGFRL, PIGV, PIK3C3, PLP1, PLS3, PPP1R14B, PRG4,
PSMA7, RBPJ, RNF24, RRN3, SASH3, SESN1, SPINK2, TADA3, TASP1, TFDP1, TIAM1, TRAM2, TSPAN4, VPS28, ZNF232

Set: CPC006 WSUDLCL2 6H-dorsomorphin dihydrochloride-10.0
